Gene list: MCF7 PHA-680632 1ΜM 24H
Species: Homo sapiens
Database: Enrichr library Sciplex Drug Perturbation Signatures 2025
Set type: genes differentially expressed after treatment with a drug or compound
Resource: https://jaspar.elixir.no/

Up-regulated or higher (499):
SLC6A14 PATJ ANXA4 WIPI1 UBE2E1 TSC22D2 MYO9A TAF1B VPS36 STARD10 PPM1B ITCH PCDH9 UBE4A ABTB2 H2BC5 NXNL2 TASP1 CAP1 CPEB2 GLRA3 ABCA3 BCL2L1 OSBPL9 ZFAND3
CHST15 H2AC6 YIPF4 PJA2 WBP1L APPBP2 CEP85L ARMC9 PPM1D TRPS1 POLR2A NFAT5 FAXDC2 PPP1R13L JOSD2 ANKRD27 NEBL GTF2IRD1 IDE LAPTM4A NOL10 GLE1 ANKUB1 GSK3B EPS15
DCDC2 SMC5 TAOK3 SNX25 CYRIB PHYKPL FRMD3 UBE2Q2 LTAP1 YARS1 MDGA2 ERC2 SUFU ZSWIM8 BZW1 UBP1 SATB2 GNAS PBX1 RCL1 ZNF609 ZMYM5 CAMKMT PLIN4 DOP1A
EEIG1 ERBIN PKIB SLC25A16 TMEM87B FRMD4A SPTSSB TRIP4 STC2 ALCAM ENSA FBXW7 STX6 OGT VGLL4 NEK10 CCSER1 MALRD1 FNBP1 IGFBP5 MBD4 CAB39 MSH3 ATP1B3 KRT18
SFMBT2 ZNF800 ASTN2 USP34 TPD52L1 MAML3 CNOT4 STARD13 ZMYM2 CLEC16A ATXN7L1 HS6ST3 ADARB1 ST6GALNAC2 AAK1 TXNIP DIP2B CLIP1 CHN1 ATP6V0A1 HERC4 RNF115 CFDP1 PRKAR2A TRIM26
ETFA HELZ CSNK1A1 ALS2 SYTL2 ZNF652 EPS8 SERINC5 MACROD1 KRT8 MAP3K7 COBL TBC1D9 TMEM263 ELAPOR1 CATSPERB LRRFIP2 COP1 KRIT1 TRIO PIAS1 CNKSR3 SLC26A2 LARGE1 SAR1B
RPL35 AP1G1 FHIP1A MANBA FBXO31 IREB2 TIAM2 RFX7 SLCO3A1 SENP6 FER LNX1 SIAH2 TENM3 EPB41L4A LPIN1 SLC25A29 RNF181 FMN1 TRPC4AP ANKRD50 MROH1 BICDL1 NRCAM ARID5B
ZMYND11 NR3C1 NCKAP5 KANSL3 CUX1 MMAB FUBP3 BICD2 BAZ2B XPC TNRC6A FOXN3 USP9X ZNF254 BCAS3 TMCC1 HS3ST3A1 HOMER1 PRXL2A PSEN1 ABHD18 PTPN14 GFPT1 ZKSCAN1 AKAP8L
SCAF11 AFF1 WDFY3 GRIK5 STAMBP TMC4 PLXDC2 NFX1 FBP1 PTPRG EFNB2 ICA1 TLK1 RPL26 WIPF1 KIAA1217 CCDC174 SQSTM1 OPHN1 TMEM59 CCND3 S100A13 RAB5A ACTN4 ADAMTS9
ARHGAP12 RPL37 EMCN ADAMTS19 BABAM2 H2BC8 CA12 RPS5 VKORC1L1 IGFBP4 RNF114 ATOSA TIMM23 RAB6A SLC25A25 ILRUN RBM4 PRRC1 ERBB4 UBR3 EIF2AK4 STAM2 TMEM131L IMMP2L LRRC8A
FAM174B CAPN8 SNX29 S100A11 PTPRA TTLL10 PPP4R3B DHX36 ZYG11B DYRK1A ADCY9 RALGAPA1 GLI3 RGS6 MAN1A1 SRGAP1 AGAP1 USP15 PRMT9 LRP1B CTSA XIAP PBLD MYOF ARFGEF2
AKAP9 KMT2C CHD7 TRIM37 PYGB CTNNA3 FNBP4 BRWD1 PIP5K1A FAM107B FNIP1 UEVLD MCC KMT2E CALCR PPIL2 PRPF40A SERF2 AP1S3 PLXNB2 TOGARAM1 GPHRA ABHD2 SEPHS2 CNOT6L
HEATR5B PLEKHA6 ATP1B1 EVL TMEM64 TRA2A GNB1 PTPN13 UIMC1 GPBP1L1 N4BP2L2 PPDPF DRAM1 PTPRJ QKI GDF15 MRTFA NR2F6 PPP1R15B GRID1 FGF13 ABCG1 ZHX2 KCTD20 PGCKA1
LIMA1 MGLL DTNA FAM177A1 CCDC6 CHFR TBC1D5 PTPRK RNF19A LYPD6 KRT19 MARCHF1 HNRNPL UBN1 RPS4X ANKRD17 HECTD2 SNTB2 OLA1 DENND1A ZFR ZZZ3 WAPL UBE2B MFSD11
DSCAM ARRB1 STAU1 PARK7 GPRC5A LYPD6B UBE2H METTL2A TMEM65 DSTYK UBE2E2 MLPH PPM1L VAV3 NAV1 RICTOR GPR137 SETDB1 SPATS2L ZNRF1 ESYT2 ANXA3 SLC7A5 ZRANB1 GAB2
IBTK ACYP2 FXYD3 MEIS1 ARMH4 PRELID3B MSI2 TMEM184B CAMSAP2 CAMK2D MAN1A2 PHF21A MARK3 ANK3 SLC24A3 RAD23B URGCP TULP4 KDM5B EPHA6 JUND NOCT ACBD6 GREB1L UBE2D2
CPEB4 EPB41L5 SELENBP1 TSPAN15 SEMA3C PHACTR2 POLR2B TBC1D10B MDM2 SULF2 ATE1 RILPL1 R3HCC1L BCAS2 SEC14L1 CLDN3 CUL3 PLD3 NAA25 MTHFD1L SLC2A13 COPB1 USP32 NPAS3 CASD1
NRAS MBOAT1 LLGL2 CMBL MAP4K3 RAB2A SLTM DDHD1 PXDN RGS17 DMXL2 CCNT2 JMJD8 DHX30 SLC19A2 INPP4B NBEA RPS6KB1 GAPVD1 EPS15L1 HGSNAT MYLIP ARSG GNPNAT1 XPO5
SGMS1 MTG2 AUTS2 IP6K1 TMEM178B SCARB2 ZZEF1 COA1 RASAL2 RPL11 PTK2 FRMD5 SEPTIN9 TRAFD1 ITPRID2 STK38 DOCK8 CDPF1 UBR2 LRBA H4C8 PPP6R3 ATRN PCMTD1 PTBP2
ARID4A AHCYL2 ESR1 POLR3C SLC11A2 BZW2 ATXN7 KLHL24 GLCCI1 PACS1 ELP2 LURAP1L SLC37A1 WWP1 PAPSS2 FBXL5 FNDC3B SAMD12 GTF2I KDM7A VPS52 ZNF804B SSBP3 NAALADL2

Down-regulated or lower (499):
HNRNPA1, MASTL, RDX, MBD5, USP13, CTSD, RBM15, HNRNPU, RPL15, QSOX1, CREBBP, ASH1L, TOB1, TIAM1, CRTC3, SPIDR, BLTP2, NDUFS5, JAK1, BRIP1, ECE1, EEF2, SSR2, RPS17, CYBA,
XRCC2, ESYT1, ERRFI1, TPR, TPX2, LGALS3BP, PMS2, XRCC5, RPL8, GREB1, EIF2AK2, IWS1, CALM1, BRI3BP, MESD, NPNT, NHSL1, THSD4, RALGAPA2, SYCP2, MAGI3, STAG2, FBXL17, EPHA7, MICU1,
PPP2R5E, GPHN, DGKE, CENPK, SRRM1, RPL10A, CDK19, USP14, SMG6, TPI1, PRR12, GPATCH2, VDAC1, FTH1, PPP1CA, ANP32B, FANCA, U2SURP, GATAD2A, RPL32, ACTG1, TFF3, PSMD2, ATAD2, CELSR2,
NCAM2, TUBB, DGKH, TBCD, PCMT1, RFWD3, HM13, HERC2, SPTLC2, BCL9L, NFATC2, DRAP1, PLK2, CANX, RPS18, TRIM33, PDLIM5, PSMA7, RFC3, SRSF4, NR2F2, MAP3K5, RMND1, XPO1, GRB2,
NCOA2, PLEC, RPLP1, GALNT6, ODF2, CCND1, HMCN1, MIS18BP1, WWC2, INTS2, KYNU, IGSF3, DIP2C, FANCD2, POLR1A, CENPE, PRKAG2, LGALS12, BIRC6, IL4R, TRIP12, AP3D1, CLTC, UBE2G2, MELK,
FAF1, GNAI2, LIN9, FZR1, LATS2, KLF7, NF1, PRKDC, MYBL1, TXNDC12, TOPBP1, RNF168, WASF2, FGF12, COPS3, DEK, TPT1, RPL7A, CENPP, ACTN1, STAT1, PKM, PDS5B, ZNF367, MCM3,
RREB1, SRRM2, MAPT, TMEM245, LOC112694756, MYADM, CDKAL1, CHLSN, HSP90B1, NUP160, STK24, SMIM44, RPL6, RPS16, MICAL3, MSH2, NDUFAF6, UBE3A, TMBIM6, ESRP1, RAB14, RPL23A, AHI1, NAP1L1, H2AJ,
RPS8, RPS3, BAZ1A, VPS72, BCAP31, CLDN7, PCNX4, NUCKS1, MTHFD1, CADPS2, AREG, ROBO1, CSDE1, SOS2, TMEM150C, HSPA9, TPBG, TRIM25, HIF1A, PRKCA, ARL6IP1, SMARCC2, RPL29, FANCI, CDV3,
LNPEP, H1-10, RPN2, WWOX, DPEP2, ITGB6, PPCDC, PDXK, REPS1, GSE1, NEMF, SSR1, DOK7, LRRFIP1, SDK1, MED13, ANLN, KIF14, NCAPG2, ZBTB7A, CALM2, HSPH1, MAP3K20, PMEPA1, G2E3,
PAFAH1B1, DHDDS, NCAPD2, KLF6, RPRD2, BUB1, JUP, UGDH, NHERF1, BRCA1, HSPD1, PUM2, SMURF1, VMP1, PLCG1, TUBD1, MYBL2, SRBD1, ARHGAP11B, FLNA, MAP4K4, PHTF1, RSRC1, SLC7A2, SLC9A7,
MRI1, TPM4, GNPDA1, PCYOX1, RPL3, RPLP0, DIAPH1, CST3, ASPM, RNF24, UBQLN1, ZMYND8, SMARCC1, RBM3, CSE1L, STIL, SUCO, RUSC2, ARPC2, SRGAP2, SIPA1L1, BAZ1B, TOP1, RPS6, LRPAP1,
RPS7, LMBR1, PRRC2A, B4GALT1, CLASP1, EPHA4, KIF11, PCBP3, JMJD1C, ADAR, NSD1, DNAJC22, RPL18, PPFIA1, SMG1, SPTBN1, PABPC1, DDX6, CAPZA1, BMP7, DNAJC2, PIEZO1, PRRC2C, ATP8A2, SCD,
JARID2, NPEPPS, SLC39A6, CD24, PRPSAP1, SERPINH1, POM121C, CRIM1, GNA12, MBTD1, BICD1, BRCA2, APLP2, PSMD6, H3-3B, CALR, SH3RF1, ZNF292, SYAP1, TUBA1B, RPL12, POTEF, RBBP6, ZFP36L2, HLCS,
YEATS2, PTMA, STX16, CYB561, GPD2, HOMER2, BCLAF1, EGR1, XPO7, PTP4A2, CGN, PTPN11, ZBTB35, PRRC2B, GFRA1, PCDH7, DDOST, ST8SIA6, ING5, BRD3, CARM1, AK1, EPCAM, SLC1A5, MDM4,
CDYL, SKA2, MAP2K4, DSPP, PFKL, STX8, CCNI, PITPNC1, ZNF217, CENPF, SNRPA, RPS12, ITGB4, ASAP2, VPS13B, POLE, YWHAE, KAZN, TMPO, SFXN2, KDM3B, MAD1L1, RPS2, GAPDH, SNRPB,
YY1, MCM4, PRKCSH, ELOF1, SLC38A1, RHOBTB3, USP37, NECTIN2, COL4A5, N4BP3, CKAP2, E2F3, TRAM1, SYT12, ABR, RNF4, TOP2A, TFF1, SASH1, NOL11, DIDO1, PRR11, FUBP1, DAAM1, HERC1,
SET, COX15, RPL36A, APRT, NFIB, PPM1E, LDLR, ATRAID, BPTF, ENO1, DNMBP, RAI1, RTF2, RTN2, HSP90AA1, NUP210, GATAD2B, RPL19, PSMD12, OS9, SIDT1, CYP20A1, PPIB, PDIA3, ARHGAP35,
TANC2, CAPZB, IQGAP1, HSP90AB1, DIAPH3, HAT1, HLA-E, PIP4K2A, EZH2, CYB5B, ILF3, HPCAL1, DNASE2, SMC4, CD63, MAP3K2, PITPNB, LMNB1, CELSR1, EYA2, SMCHD1, BRD4, COX8A, RAD51B, TCAF1,
ATP2C2, KIF4A, CBX5, ANKRD11, BSG, EMP2, GPATCH8, RAD21, PRLR, HNRNPK, MTDH, YWHAQ, SETD2, ZNF148, THRB, CDK5RAP2, R3HDM2, SYNE2, EPN2, RRBP1, HMGB1, KIF13A, DPY19L4, NSD2, ADAM10,
CKAP5, HACD3, BTRC, TAPBP, MKI67, CCDC170, KMT2A, PFN1, AKR1A1, RAD23A, SIPA1L3, HNRNPF, RPL35A, LDLRAD4, MAP3K1, ANKS1B, PPM1G, PSMA5, RPL4, SCAMP2, PBX3, PARP14, FANCM, CORO1B
